# Rd noninfected infected ev ms, PMC6475798 (Table1)

Organism: Homo sapiens
Source: Enrichr library Table Mining of CRISPR Studies
Set type: hits from tables of published CRISPR screens

Genes (22):
ANXA1, DES, EEF2, EIF3I, FDFT1, HNRNPK, HSP27, HSPA5, HSPA9, KRT9, NDUFS1, PDIA3, PHGDH, PKM, PPA1, PSMC3, PSMC4, SIPA1L1, SPTA1, TUBB, VCP, ZNF836

Study: PMC6475798
